# LJP008 HCC515 24H-dasatinib-0.12

Organism: Homo sapiens
Source: Enrichr library LINCS L1000 Chem Pert
Set type: genes differentially expressed after treatment with a drug or compound
Resource: https://clue.io/

Up-regulated or higher (68):
AAMDC, ACBD3, ACSM3, ADD3, AKR1C2, ALDH5A1, ASMTL, ASS1, ATP2A3, ATP2B1, BAG6, CAPN1, CDH1, CDH3, CFB, CLNS1A, CP, CPA3, CTSD, CTTN, CYP4B1, DMAC2L, DNAJC12, DSP, EDNRB,
FGB, GAB2, GAS2, GPX2, HGD, IGKC, IGKV1-5, IGL, ISYNA1, JCHAIN, KRT19, LCN2, LPCAT1, MME, MMP9, MUC1, OLFM4, PAPSS2, PIP, PLIN2, PON2, PTPRC, QPRT, ROBO1, S100P,
SCG2, SCNN1A, SEMA5A, SLPI, SPINT1, SPP1, SYBU, TACSTD2, TCN1, TOX, TPBG, TSPAN13, UCP2, UGDH, VAV3, WFDC2, XBP1, XIST

Down-regulated or lower (56):
- ALDH1A3 (aldehyde dehydrogenase 1 family member A3)
- AXL (AXL receptor tyrosine kinase)
- CADM1 (cell adhesion molecule 1)
- CAVIN1 (caveolae associated protein 1)
- CCL2 (C-C motif chemokine ligand 2)
- CCNE2 (cyclin E2)
- CHIC2 (cysteine rich hydrophobic domain 2)
- COL4A2 (collagen type IV alpha 2 chain)
- CXCL1 (C-X-C motif chemokine ligand 1)
- DDX3Y (DEAD-box helicase 3 Y-linked)
- DUSP5 (dual specificity phosphatase 5)
- EFEMP1 (EGF-like fibulin extracellular matrix protein 1)
- ELANE (elastase, neutrophil expressed)
- ELK3 (ETS transcription factor ELK3)
- ENC1 (ectodermal-neural cortex 1)
- EPHA2 (EPH receptor A2)
- EPHB2 (EPH receptor B2)
- ETV5 (ETS variant transcription factor 5)
- EZH2 (enhancer of zeste 2 polycomb repressive complex 2 subunit)
- FABP7 (fatty acid binding protein 7)
- FOSL1 (FOS like 1, AP-1 transcription factor subunit)
- GLS (glutaminase)
- HBEGF (heparin binding EGF like growth factor)
- IGFBP5 (insulin like growth factor binding protein 5)
- IL32 (interleukin 32)
- IPO13 (importin 13)
- ITGA6 (integrin subunit alpha 6)
- KDM5D (lysine demethylase 5D)
- LGALS1 (galectin 1)
- LIF (LIF interleukin 6 family cytokine)
- LMO4 (LIM domain only 4)
- MALL (mal, T cell differentiation protein like)
- MCUB (mitochondrial calcium uniporter dominant negative subunit beta)
- ME2 (malic enzyme 2)
- MT1E (metallothionein 1E)
- MT1G (metallothionein 1G)
- NPY (neuropeptide Y)
- PKP1 (plakophilin 1)
- PLAU (plasminogen activator, urokinase)
- PLAUR (plasminogen activator, urokinase receptor)
- PLBD1 (phospholipase B domain containing 1)
- PMP22 (peripheral myelin protein 22)
- RAD51C (RAD51 paralog C)
- RNASE2 (ribonuclease A family member 2)
- RPS4Y1 (ribosomal protein S4 Y-linked 1)
- RRM2 (ribonucleotide reductase regulatory subunit M2)
- SATB2 (SATB homeobox 2)
- SFRP1 (secreted frizzled related protein 1)
- SLC16A1 (solute carrier family 16 member 1)
- SLC39A14 (solute carrier family 39 member 14)
- SPOCK1 (SPARC (osteonectin), cwcv and kazal like domains proteoglycan 1)
- SYNJ2 (synaptojanin 2)
- TM4SF1 (transmembrane 4 L six family member 1)
- TPM1 (tropomyosin 1)
- TYMS (thymidylate synthetase)
- VCAN (versican)
